# LJP005 HS578T 24H-dasatinib-3.33

Organism: Homo sapiens
Source: Enrichr library LINCS L1000 Chem Pert
Set type: genes differentially expressed after treatment with a drug or compound
Resource: https://clue.io/

Up-regulated or higher (136):
ABCC4, ABHD4, AHR, AKR1C1, AKR1C2, AKR1C3, ALDH3A2, ALOX5, ANGPTL2, ANK3, ASMTL, ATP9A, BBOX1, BCL11A, C14orf132, C3, CASP1, CCNG1, CD55, CDKN1C, CFB, CFI, CHI3L1, CHL1, CHST15,
CITED2, CLDN10, COLEC12, CREG1, CSGALNACT1, CST3, CTSK, CTSL, CYFIP2, DARS1, DEPTOR, DGLUCY, DST, DUSP4, DUSP6, ETV1, EVI2A, F13A1, F2RL1, FGF13, FHL1, FOXO4, GBP2, GDF15, GLRX,
GNG11, GPNMB, GPX3, GRN, HLA-B, HLF, HMOX1, HOMER3, HP, IFITM1, IFITM3, IGBP1, IL7, INSIG1, IQGAP2, IRS1, KCNJ15, KCNN4, KYNU, LAMP2, LDOC1, LMO3, LPIN1, LY6E, MAFB,
MAN1A1, MDFIC, MINDY1, MTSS1, N4BP2L1, NDRG1, NEU1, NPC2, NQO1, NQO2, NRP1, NT5E, OSMR, PAN2, PBXIP1, PERP, PHYH, PIK3IP1, PLAAT4, PLCB1, PLPP3, PSD3, PSMB8, RAB29, RAB31,
RAB4A, RAC2, RARRES1, RNASET2, RPL31, RRAGD, S100A9, SCD, SELENOP, SERPINF1, SLC25A6, SNHG32, SOD2, SOX4, SPON1, ST3GAL5, STAP2, STC1, STX1A, SULT1C2, SYNE3, SYT1, TFPI, TKT, TMEM135,
TPBG, TPP1, TRIB2, TRIM2, TSC22D1, TXNIP, VNN1, VPS51, YPEL5, ZCCHC14, ZSCAN31

Down-regulated or lower (73):
AKR7A2 AKR7A3 ALDH1A1 ASCC3 ATP1B1 BGN BIRC5 CCNB1 CD24 CDC42 CENPU COL1A1 COL5A1 CSE1L CTPS1 CXCL10 CXCL9 DTL EIF5A ELN EZH2 GADD45B GALE GBP1 GINS2
GPRC5A H2AZ2 HILPDA HSPA2 IGKC IGL INHBA JCHAIN KPNA2 LAMA3 MCM2 MCM5 MICAL2 MYBL2 MYCBP NEDD9 NET1 PAICS PCCB PCNA PDGFA PLAC8 POLE2 PRPS1 PRSS23
PSMC3IP PSMD12 RAD51 RCAN1 RGS1 RGS4 SERPINE1 SLC1A4 SLC2A1 STAT1 SUV39H1 TAGLN TK1 TNFAIP3 TPM1 TUBB TUBB2A TUBB4B TUBB6 UAP1 UGDH UPP1 YWHAE
